Organism: Homo sapiens
Source: Harmonizome dataset LINCS L1000 CMAP Signatures of Differentially Expressed Genes for Small Molecules
Set type: small molecule perturbation
Association: gene-small molecule associations by differential expression of gene following small molecule perturbation
Measurement: gene expression by L1000 assay

Increased expression (100):
- 1060P11.3
- AARS1 (alanyl-tRNA synthetase 1)
- ACSM3 (acyl-CoA synthetase medium chain family member 3)
- ADD3 (adducin 3)
- AKR1C1 (aldo-keto reductase family 1 member C1)
- AKR1C2 (aldo-keto reductase family 1 member C2)
- AKR1C3 (aldo-keto reductase family 1 member C3)
- ANK3 (ankyrin 3)
- AQP1 (aquaporin 1 (Colton blood group))
- ARHGEF2 (Rho/Rac guanine nucleotide exchange factor 2)
- ARMCX1 (armadillo repeat containing X-linked 1)
- ATF4 (activating transcription factor 4)
- AZGP1 (alpha-2-glycoprotein 1, zinc-binding)
- BGN (biglycan)
- CCN5 (cellular communication network factor 5)
- CCNB1IP1 (cyclin B1 interacting protein 1)
- CCNG2 (cyclin G2)
- CDH11 (cadherin 11)
- CEBPB (CCAAT enhancer binding protein beta)
- CERS6 (ceramide synthase 6)
- CLIC4 (CLIC family member 4)
- CLIP2 (CAP-Gly domain containing linker protein 2)
- COL10A1 (collagen type X alpha 1 chain)
- COMP (cartilage oligomeric matrix protein)
- CRIP1 (cysteine rich protein 1)
- CTDSP2 (CTD small phosphatase 2)
- CXCL8 (C-X-C motif chemokine ligand 8)
- DDIT3 (DNA damage inducible transcript 3)
- DDIT4 (DNA damage inducible transcript 4)
- DEPP1 (DEPP autophagy regulator 1)
- DNAJC12 (DnaJ heat shock protein family (Hsp40) member C12)
- DST (dystonin)
- EPAS1 (endothelial PAS domain protein 1)
- EPS8 (EGFR pathway substrate 8, signaling adaptor)
- ERBB3 (erb-b2 receptor tyrosine kinase 3)
- FGFR3 (fibroblast growth factor receptor 3)
- FRY (FRY microtubule binding protein)
- GAB2 (GRB2 associated binding protein 2)
- GADD45B (growth arrest and DNA damage inducible beta)
- GFPT1 (glutamine--fructose-6-phosphate transaminase 1)
- GRB10 (growth factor receptor bound protein 10)
- GSTZ1 (glutathione S-transferase zeta 1)
- H1-0 (H1.0 linker histone)
- HBP1 (HMG-box transcription factor 1)
- HLA-E (major histocompatibility complex, class I, E)
- HMOX1 (heme oxygenase 1)
- IDS (iduronate 2-sulfatase)
- IL1R1 (interleukin 1 receptor type 1)
- IMPA2 (inositol monophosphatase 2)
- JUND (JunD proto-oncogene, AP-1 transcription factor subunit)
- KLF6 (KLF transcription factor 6)
- KRT7 (keratin 7)
- LAMP5 (lysosome associated membrane protein 5)
- MAP2K5 (mitogen-activated protein kinase kinase 5)
- MAP7 (microtubule associated protein 7)
- MARCKS (myristoylated alanine rich protein kinase C substrate)
- MAST2 (microtubule associated serine/threonine kinase 2)
- MBNL1 (muscleblind like splicing regulator 1)
- MGLL (monoglyceride lipase)
- MMP7 (matrix metallopeptidase 7)
- MSX1 (msh homeobox 1)
- MT1M (metallothionein 1M)
- MTCH1 (mitochondrial carrier 1)
- MVP (major vault protein)
- MXI1 (MAX interactor 1, dimerization protein)
- MYO6 (myosin VI)
- NNMT (nicotinamide N-methyltransferase)
- NUPR1 (nuclear protein 1, transcriptional regulator)
- OSER1 (oxidative stress responsive serine rich 1)
- P2RX4 (purinergic receptor P2X 4)
- PCK2 (phosphoenolpyruvate carboxykinase 2, mitochondrial)
- PEG10 (paternally expressed 10)
- PKD1P1 (polycystin 1, transient receptor potential channel interacting pseudogene 1)
- PLIN2 (perilipin 2)
- PROM1 (prominin 1)
- PTGIS (prostaglandin I2 synthase)
- RIOK3 (RIO kinase 3)
- RRAGC (Ras related GTP binding C)
- SCAMP1 (secretory carrier membrane protein 1)
- SCGB1D2 (secretoglobin family 1D member 2)
- SCGB2A1 (secretoglobin family 2A member 1)
- SCGB2A2 (secretoglobin family 2A member 2)
- SEC31A (SEC31 homolog A, COPII component)
- SELENOP (selenoprotein P)
- SMAD3 (SMAD family member 3)
- SQSTM1 (sequestosome 1)
- SYNE2 (spectrin repeat containing nuclear envelope protein 2)
- TANK (TRAF family member associated NFKB activator)
- TPBG (trophoblast glycoprotein)
- TRPS1 (transcriptional repressor GATA binding 1)
- UCHL1 (ubiquitin C-terminal hydrolase L1)
- UGDH (UDP-glucose 6-dehydrogenase)
- VAPA (VAMP associated protein A)
- VTCN1 (V-set domain containing T cell activation inhibitor 1)
- VWF (von Willebrand factor)
- WIPI1 (WD repeat domain, phosphoinositide interacting 1)
- WSB1 (WD repeat and SOCS box containing 1)
- XIST (X inactive specific transcript)
- ZNF586 (zinc finger protein 586)
- ZNF91 (zinc finger protein 91)

Decreased expression (77):
LCP2, SNAI2, MAGEA6, FYB1, GRWD1, CSRP1, CXCL9, DUOX2, AQP3, IFITM2, MAGEA3, SMCO4, DNAJB1, TGFBI, ITK, NME1, IKZF1, SEPTIN6, ELK3, PCCB, PNP, BEX3, DPH2, SRSF7, SKIC8,
CCND1, IGKV1-5, ASAH1, TLR4, POLR2K, PHLDA2, RRP15, PSPH, HSPB8, CCR2, OLFM4, IFITM3, NOLC1, UBE3C, ATP2B4, SPRR1A, CDC25A, FGL2, ADH1B, DDX21, TDG, GLIPR1, EBNA1BP2, LAPTM4B, PRDX2,
PGAM1, SKP2, VAMP1, POLR1G, DPT, IL1RN, PPIH, KRT13, CKLF, TPD52L1, ODC1, LEF1, IPO13, CTSS, CNN1, EPB41L2, CPS1, CD2, CHAC1, EGR2, CYCS, MYCBP, TFRC, CXCL10, FKBP11,
CTPS1, SNRPE

Gene list: BRD-A75409952_wortmannin_LOVO_6.0_h_10.0_um
